Gene list: CPC016 MCF7 6H-jlk 6-10.0
Species: Homo sapiens
Database: Enrichr library LINCS L1000 Chem Pert
Set type: genes differentially expressed after treatment with a drug or compound
Resource: https://clue.io/

Up-regulated or higher (63):
ERG, ERLIN1, TF, IKBKB, ACAA2, ERGIC3, OLFML1, HLF, DIAPH2-AS1, AMZ2, GPC1, INPP4A, HLTF, MARS1, APOE, TMEM258, CRBN, EP300, CCKAR, LOXL1, ELAC2, ADH5, TGM1, DSG2, CREB1,
MEAK7, HSPG2, COLGALT2, ZNF329, CLN3, BNC2, ALDOA, SMC1A, IGHM, AMT, COPZ1, SYNGR3, CCL18, CD40, B3GALT1, BRD3OS, KCNMA1, DICER1, CD81, HNF4G, ALDOB, SH3BP5, PTK2B, NOTCH1, CASKIN2,
CDHR1, TBC1D1, AASS, ANKRD12, JMJD7, APOA1, MELK, USP14, ABCA1, HSPH1, ESR1, APBB2, MBNL2

Down-regulated or lower (26):
- ACHE (acetylcholinesterase (Yt blood group))
- ADGRE5 (adhesion G protein-coupled receptor E5)
- CNOT6 (CCR4-NOT transcription complex subunit 6)
- ITGA7 (integrin subunit alpha 7)
- GFPT2 (glutamine--fructose-6-phosphate transaminase 2)
- PDE4DIP (phosphodiesterase 4D interacting protein)
- PTPRF (protein tyrosine phosphatase receptor type F)
- ARHGAP35 (Rho GTPase activating protein 35)
- RAB11FIP2 (RAB11 family interacting protein 2)
- ATXN7L1 (ataxin 7 like 1)
- DSN1 (DSN1 component of MIS12 kinetochore complex)
- IFNA2 (interferon alpha 2)
- BCLAF1 (BCL2 associated transcription factor 1)
- CTNNA1 (catenin alpha 1)
- SYNE2 (spectrin repeat containing nuclear envelope protein 2)
- ARHGAP33 (Rho GTPase activating protein 33)
- ATP2B1 (ATPase plasma membrane Ca2+ transporting 1)
- TAOK2 (TAO kinase 2)
- CCDC40 (coiled-coil domain 40 molecular ruler complex subunit)
- ALG8 (ALG8 alpha-1,3-glucosyltransferase)
- CNTNAP1 (contactin associated protein 1)
- CD163 (CD163 molecule)
- ANXA7 (annexin A7)
- ITM2B (integral membrane protein 2B)
- EN1 (engrailed homeobox 1)
- ABCC8 (ATP binding cassette subfamily C member 8)
